Organism: Mus musculus (genes given as human orthologs)
Source: Harmonizome dataset GEO Signatures of Differentially Expressed Genes for Gene Perturbations
Set type: gene perturbation
Association: gene-gene associations by differential expression of gene A following perturbation of gene B
Measurement: gene expression by microarray

Increased expression (197):
ABCB9, ABCC10, ABCC2, ABHD3, ABL2, ADAM10, AGT, AIFM2, ALKBH5, AMER3, ANKRD2, ANKRD35, ANO9, ANXA13, AP1S1, AP2A1, APOC2, APOM, ARHGEF12, ARPP19, ARSI, ASIC5, ATL3, ATP1B4, BMPR1A,
C1QL1, CALML3, CCDC80, CDK5RAP3, CDKL1, CEPT1, CHRM3, CLTRN, CMKLR2, COASY, COL8A2, COMMD7, CRIP3, DBX1, DHX8, DNAAF10, DNAJB4, DPEP3, DYNLL1, EFHD1, ENPP5, ERICH6, ESF1, F13B, FBXL15,
FGD4, FURIN, GABRA4, GARIN3, GARS1, GBP7, GLRA2, GP6, GPR143, GPR33, GRAMD4, GUCY2C, HACE1, HAUS7, HBE1, HDLBP, HEMGN, IFI16, IL20, IPO13, IPO4, ITFG2, KDELR2, KIFAP3, KLHDC2,
KLKB1, KRTAP26-1, LANCL2, LCN2, LEFTY2, LHX4, LHX5, LIPN, LMX1A, LRATD1, LRRTM4, LY6G6D, LYPD5, LYRM1, MAGOH, MAP2K5, MATN1, MEF2B, MEIG1, MKRN3, MTRR, MTSS2, MYLK, NARS1, NDUFA5,
NDUFB10, NEB, NEDD1, NKX3-1, NLRP6, NPHP1, NPR1, NTRK1, ODAM, ODF4, OMP, OR51B6, OSBPL1A, PCDHB8, PEX3, PHF10, PIGA, PIK3R5, PLA2G12A, PLEKHF1, PLEKHH1, PMS1, PNPLA1, POLR1C, PON1,
PORCN, POU2F1, PPIL3, PPP1CA, PPRC1, PRM3, PSORS1C2, PTGES3L, PUS7L, RAB35, RASA3, RASGRP4, RFC5, RGS13, RIBC2, RNF34, RPS28, RPS6KA1, S100A5, SEC61A1, SGO1, SH2D4B, SLC16A2, SLC35A5, SLC6A19,
SLCO6A1, SMURF2, SNAPIN, SOX17, SPIN1, SPP1, SPRN, SREBF1, SRP72, STAU1, SUSD1, SVBP, SYCP2, TAF6L, TAF7L, TANC2, TCFL5, TDRP, TEX12, TJP3, TMC8, TMEM121, TMEM181, TMEM9, TMT1B,
TNFRSF18, TOR1AIP2, TRAK2, TRMT2A, TTLL5, UCN3, UPB1, VGLL2, VPS50, VTN, WBP1, WHR1, YARS1, ZCCHC18, ZDHHC6, ZFP42, ZFP90, ZFYVE21, ZNF318, ZNF454, ZNF579, ZP1

Decreased expression (276):
DRC9, RSL1D1, FEM1C, ADAD1, USH1C, SHISAL2B, SERPIND1, SLC25A23, MTA2, TRPC6, RAB11FIP3, IFI44L, ACVR1, NLRP4, ACER2, MRGPRX3, ROBO2, PLA2G1B, S100A14, AKT1S1, KRT77, GPX2, SIT1, CAPZA1, TBX5,
GSTO2, SLC26A5, SLC35F3, CCND3, CPEB1, IGSF10, TLR1, ERP27, CYB5D1, THPO, PUDP, PLAC8L1, POLR2I, DDX41, RTN2, TTC16, OGA, PRSS54, CD300LD, USP1, MGRN1, SOWAHA, MMP1, HORMAD1, LPCAT3,
MCU, NRCAM, FXYD3, KCTD14, RTN4R, ZKSCAN1, TSPAN3, ADAMTS6, PKHD1, STXBP1, IRAG1, CRNKL1, REM1, AREG, DBNL, ROS1, SMAGP, HAP1, LY6H, GBX2, DVL3, KRT20, VGLL1, AMER1, ENY2,
TRARG1, NRDC, PYGO2, SERPINA7, CRYGD, KRTAP1-3, C2CD4C, GPR160, RAB33A, PNPLA6, IFNB1, PEX6, GLIPR1L1, EFCAB6, ARL13A, FAM47A, DYRK1B, CYP2F1, DEGS2, TMEM225, CCR8, CCSER2, CD200R1L, OTX2, PRAP1,
LACTBL1, ACOT9, TTC7B, C8A, FOXO1, CDK18, NKAPL, PHYHIPL, NALCN, MIMS1, CCR3, CTSH, ZHX3, CXCL3, MCF2, NPFFR2, TMEM158, GFER, CRIPTO, ARL2, JAKMIP3, PPP1R11, DNASE1L3, ZSCAN5B, ATXN7,
RFX1, LRFN2, FXYD6, SLC7A3, ARTN, KCNAB3, ERMN, HS6ST1, UMODL1, DVL2, GRIN2A, NAPA, KRT83, GGA3, MFSD6L, S100A3, PPM1N, GLT8D1, MORC1, S1PR2, SMC1B, DAZAP2, MOSPD3, ZDHHC18, DNAH5,
CELF5, RIPPLY2, BUD13, SLC6A20, NAT8B, ARHGAP44, NRSN1, MUSK, IP6K3, GPR149, LHB, SNAP47, LRIT2, CPNE4, UNC79, EFCAB9, WDR17, TMED6, LHFPL5, LOC285423, MAGT1, GLOD5, NAMPT, ARC, SOX8,
TMPRSS13, MGME1, MCM8, CCDC87, RBBP5, KALRN, ZMYM4, DUOXA2, LYPD8, EDAR, SYT16, RNF113A, TMPRSS11A, CD2, SYTL1, C6, LMTK1, NUDT5, EFCAB3, HYAL3, CYP27B1, KRTAP4-3, TFDP2, TERT, CHST3,
ARHGAP22, TBCK, PTX4, CYP2R1, RPL15, NFE2, UBE2U, SPTBN4, PTPN9, CCDC40, GLYR1, CDKN1B, HTR1F, NAV1, APPBP2, RPL27, KLK9, NDRG4, CHORDC1, LTV1, CDK2AP1, BCAP31, MS4A8, AMBN, HTRA4,
TMOD3, C1QA, LRRC72, SLC6A15, USP13, ZMAT2, ERLIN1, LCT, BFSP1, PMCH, TRIM41, CRISP2, IZUMO1, TBX15, PAK4, KBTBD2, TOR1AIP1, MFSD8, SPATC1, CA5B, DMBT1, TMEM192, MMP20, APOH, CAPN13,
TMEM43, TMEM114, CAPRIN2, NPY2R, TRPA1, PITX1, HHIPL2, CA14, RSPH6A, TRIL, FBXO33, UTP11, TPH1, SH3D19, TAOK2, USP50, HACD4, EIF5A, RAI2, NSUN2, RBM24, NSMF, KRAS, SDC1, RASGRP1,
GRM3

Set: ESRRG_Deficiency_GDS2811_638_mouse_Fetal heart - Homozygous null mutant
Study: GDS2811
Link: http://www.ncbi.nlm.nih.gov/geo/query/acc.cgi?acc=GDS2811
